Organism: Homo sapiens
Source: Enrichr library LINCS L1000 Chem Pert
Set type: genes differentially expressed after treatment with a drug or compound
Resource: https://clue.io/

Up-regulated or higher (25):
- DECR2 (2,4-dienoyl-CoA reductase 2)
- APOA1 (apolipoprotein A1)
- INKA2 (inka box actin regulator 2)
- CYP51A1 (cytochrome P450 family 51 subfamily A member 1)
- BCLAF1 (BCL2 associated transcription factor 1)
- RPN1 (ribophorin I)
- ISL1 (ISL LIM homeobox 1)
- CLDN7 (claudin 7)
- H2BC4 (H2B clustered histone 4)
- IMPG1 (interphotoreceptor matrix proteoglycan 1)
- EMC7 (ER membrane protein complex subunit 7)
- ELF5 (E74 like ETS transcription factor 5)
- CCND2 (cyclin D2)
- BCL7C (BAF chromatin remodeling complex subunit BCL7C)
- DYSF (dysferlin)
- CEP104 (centrosomal protein 104)
- MEAK7 (MTOR associated protein MEAK7)
- EI24 (EI24 autophagy associated transmembrane protein)
- C1orf116 (chromosome 1 open reading frame 116)
- CCR1 (C-C motif chemokine receptor 1)
- PHKB (phosphorylase kinase regulatory subunit beta)
- EIF2B3 (eukaryotic translation initiation factor 2B subunit gamma)
- ARHGEF6 (Rac/Cdc42 guanine nucleotide exchange factor 6)
- CLCNKB (chloride voltage-gated channel Kb)
- DPT (dermatopontin)

Down-regulated or lower (40):
CHRNA4 GIPC1 CA4 ADAMTS7 TM9SF3 LSR CALR CDC16 HDAC6 CHRNE CNOT4 CSNK1D AMD1 DUSP3 RUVBL1 FERMT2 ADGRE3 CHN2 BNC2 SYPL1 BCL6 ANO10 KCND3 AQP4 DNAJB12
IKBKE CYCS ATF4 KIF14 TRAM2 FOLH1 NPHP4 CETN1 CES3 CLTC SASH3 ABCD1 EIF4EBP1 CARD10 MYL9

Set: CPC006 PC3 24H-parbendazole-0.31
